Gene list: Resveratrol_SW 1088
Species: Homo sapiens
Database: Harmonizome dataset Tahoe Therapeutics Tahoe 100M Perturbation Atlas
Description: Resveratrol perturbation in SW 1088 cell line (Tahoe Therapeutics)
Set type: drug perturbation
Association: gene-drug perturbation associations by differential expression of gene following drug perturbation
Measurement: gene expression by RNA-seq

Increased expression (100):
COL6A3 ERRFI1 ITGA2 ZBTB20 COL5A1 EGFR ESYT2 AHNAK RAI14 GBE1 LIMS1 FAM13A AKAP9 TTC3 SEMA5A F3 TRIO KCNMA1 GCC2 NAV1 TMEM165 RABGEF1 IQGAP1 ETS1 TNS3
SEC31A MMAB BACE2 SEC24A TIMP3 HMGA2 ANKIB1 GOLGA4 GOLGB1 ZNF395 FNIP1 SND1 RARS1 ITPR1 MARCHF6 SAMD4A PPFIBP1 JARID2 DPYD HSP90B1 MXI1 KANSL1 FGFR2 HIVEP2 CDK13
KMT2C COPA COL4A1 FBXW7 ITPR3 SEPTIN9 ZCCHC7 AKAP12 CHD9 LOXL2 HYCC1 PDXDC1 SDC4 COG6 MON2 NRXN3 SCAF11 MICAL3 COL6A2 HSPA5 HERC4 TAF1D HNRNPC TTC17 PIBF1
CDH13 SEC24D LRRFIP1 CANX HIPK2 RND3 CLMP SPTBN1 KLF7 BDP1 PGM3 DNPEP DNAAF9 IGFBP3 YEATS2 MYO9A ZMIZ1 ITGA3 KDM2A ANKHD1 ARHGAP22 METTL16 ANXA5 HDLBP DHRSX

Decreased expression (100):
GAPDH, MT2A, TMSB10, PTMA, SPARC, SERPINE2, EGR1, PDLIM5, HSP90AA1, HNRNPA2B1, HLA-B, RPS6, ITGB1, QKI, S100A6, TGFBI, COL1A1, MARCKS, TPT1, PKM, B2M, MAP1B, FTL, PTN, LGALS1,
VCL, RPS19, RBPJ, NUCKS1, PFN1, HLA-C, VIM, HIF1A, FBXO11, RPS3, TPM4, BRAF, BASP1, DCBLD2, S100A9, CRIM1, ROBO1, SPAG9, RPS24, ADM, RPL23, EIF5B, FOSL1, CCNI, COL1A2,
KTN1, PSD3, H3-3B, ACTR3, CXCL8, PRRC2C, JMJD1C, PDE10A, PSMA7, RPS8, ZFAND3, SERPINE1, ERC2, GPC6, HNRNPH1, RPL19, ASPH, VMP1, COXFA4, RPL32, NIPBL, TXNRD1, WTAP, YWHAB, SDC2,
MT1X, RPL30, CHCHD2, RPL35A, RPLP0, CD99, UGCG, RTN4, VPS72, ZFP36L1, RBMS3, RPL12, ITGAV, CKAP4, UBR5, FNDC3A, POMP, SON, RNF213, RPL36, TPI1, ENO1, KDELR1, CSNK1A1, GNAS
